Set: CB-55-GX92_0.01uM
Species: Homo sapiens
Database: Harmonizome dataset NIBR DRUG-seq U2OS MoA Box Gene Expression Profiles
Description: Dose=0.01uM, Lfa703, LFA-1/ICAM-1 Interaction Inhibitors targeting ITGAL, ITGB2 (Novartis, 449169)
Link: https://pubchem.ncbi.nlm.nih.gov/compound/449169
Set type: drug perturbation
Association: gene-drug perturbation associations by differential expression of gene following drug perturbation
Measurement: gene expression by RNA-seq

Increased expression (28):
RPL38 ROMO1 RPL37A NME1 NDUFA11 RPS15 CCT7 RPS29 RPL35A RPS27 RPS14 MICALL1 RPL18 C19orf33 COX6B1 COX5B NDUFA9 RPLP2 NDUFB10 UBA52 UQCR11 COX8A POLR2L S100A6 GSTP1
TIMP1 RPL28 PSMB6

Decreased expression (4):
- UNG (uracil DNA glycosylase)
- MCM3 (minichromosome maintenance complex component 3)
- SPG21 (SPG21 abhydrolase domain containing, maspardin)
- SF1 (splicing factor 1)
